# GSE158834 11 V 4 PALMITIC ACID HUMAN

Organism: Homo sapiens
Source: Enrichr library RummaGEO DrugPerturbations 2025
Set type: genes differentially expressed after treatment with a drug or compound
Resource: https://rummageo.com/

Up-regulated or higher (294):
COA7, RRP1B, GEN1, PTTG1IP, FAM13B, DYNC1I2, HAUS1, PPP2CB, CNOT6, CENPE, TAB3, NXT2, AAMP, PYCR1, SOX4, WDR1, DUSP22, ZNF320, YIPF1, N4BP2L2, PDE4DIP, VPS35, SMG5, STEEP1, ATG3,
ZIK1, CHRNA5, PINK1, MCM10, C19orf25, WDR7, MAEA, LEO1, ZNF185, SERPINB9, ZNF184, DMXL2, CEP55, RRAGC, SMIM20, EGFL7, ZNF761, ADH5, CTR9, RALY, RAB33B, PROSER1, CCDC15, TFCP2L1, MED29,
UBE4A, CRBN, CDKN2B, CDK12, FTSJ3, PHF6, CHCHD7, HIRIP3, ZNF638, ATP6V1H, PPID, CEP57L1, NCBP1, PAF1, HLTF, SLC7A11, CDC6, NARS1, ATXN7, TRDMT1, NFX1, PROC, ECD, EPM2AIP1, TCF19,
TPRG1L, TRAPPC8, MFN2, MCCC2, GCA, LRRC57, ZNF518A, DCAF7, SRSF2, TRAPPC10, SMC4, PDZD8, SAAL1, PNPO, ANKRD26, SLC39A6, SIRAL1, TPGS2, MAP2K6, PREPL, KBTBD8, CHAC1, FERRY3, ICMT, HEXIM1,
C18orf54, VAMP3, MIS18A, ZNF93, RNMT, GPATCH1, SNRNP48, ERCC6L, EPHA7, ZNF614, ANKIB1, HERC4, ANLN, THAP8, LAMP1, DNAJC5, ADISSP, POLG2, PCNT, INTS8, AK1, CHMP1B, CENPW, ZNF283, CCT8,
WASHC2C, GIPC1, BRCA2, UMPS, CELSR3, LARP4B, PSMD8, ZNF780A, SPDL1, HCCS, ZBTB10, MTMR14, HSPA8, GJB7, BUB1, STOML1, MKS1, ABRAXAS2, SLC36A1, CENPU, NHP2, DNAJB1, GTF3C3, REX1BD, SYNJ1,
CTSD, MBD1, RGPD1, RHOB, ZFYVE16, PPM1B, ACOT7, SRSF6, DYNC1LI2, TRAPPC11, HSPH1, ABLIM1, LARP7, HSPA4, KNL1, FANCM, CERS6, MAPRE2, ANKEF1, UTP15, RING1, WASHC2A, ZNF501, XPO4, ZNF43,
CRNKL1, TMBIM1, UBR1, CSTF2, STRBP, TEX2, MMS22L, GEMIN5, ZNF836, ARFGAP2, TUBGCP5, CBR4, ZNF440, KIDINS220, STIL, ZMYM6, BRCA1, PIGW, SLC9A7, ASL, GM2A, SLIT2, ARFGEF1, ZNF91, DEPDC1B,
ACTL6A, TOP2A, GPATCH4, GTF2F1, CASC3, EFNB2, SELENOI, MCOLN1, GORASP1, TXNL4A, GINS2, EFR3A, SLC35E2B, PEPD, DCAF13, TRMT2B, KLHL8, BLM, TCHP, ATP6V1C1, ABCC10, SEC23IP, DENND2C, CYB5A, YWHAB,
GRN, PHB1, ATP5F1A, FAN1, ZNF207, ABI1, GPAM, EIF4G2, MED13, MARCHF2, ANKRD13A, RELCH, PLEKHM1, LSM11, SKA1, OGA, UPF2, KDM1B, NOAZFP, VPS50, U2SURP, CCNB2, CKAP2L, ZNF671, ACBD7,
ZNF28, CEP104, LAP3, YWHAG, GNPDA1, STAT1, CCAR1, PIK3R4, GFM2, ARTN, ZNF730, ISOC1, MTMR1, KIF14, RSU1, TNRC6A, ROCK1, FKTN, RC3H2, FKBP5, MRPL3, ATAD2, WDR11, ERCC4, YY2,
DDX1, PCDHB11, PSMD2, PPIP5K2, PBXIP1, JUN, UBC, UBA6, KIF11, ARHGAP11A, CEP15, PADI3, TTF1, PYDC1, ARMCX5, ABITRAM, EIF4EBP2, HAX1, MPZ

Down-regulated or lower (525):
LHFPL3, SMOX, HOXA5, RPL32, FLOT2, DDR1, SOX7, MSRB3, ZEB2, RPS18, FXYD5, RNF167, RFLNB, MCRIP2, IFI16, TTC39A, NCBP3, FOXA1, PTCHD1, LGR5, OSBPL5, XPO7, CD276, CXCL16, SIX1,
CNTN4, HASPIN, DENND5B, MPDU1, CD99, FLOT1, NUP88, GPRC5A, HYOU1, ATP5F1B, RFTN1, MGST1, LIMD2, PITPNA, RPS8, DUSP4, CPNE7, NCOA3, PLOD2, ZNF581, RILPL1, BMP2, HOXB6, NEFM, CTDNEP1,
TRIM16, RPS23, GNAZ, POLR3D, RPS24, UBE2G1, HMGCS1, EMILIN3, CELSR2, BACE2, TSTD1, TDP1, COPS3, RAPGEF3, BIN3, CXCR4, TMBIM6, LRP8, NDUFAF6, RPL4, TUBB6, TMEM132B, MYO1E, BAHCC1, C2orf72,
TMEM256, ENO2, HSP90B1, COL2A1, CAPN2, PABPN1, KCNJ8, UNC5D, JAG2, TMED8, FXR2, CHD3, ATF4, SLC6A8, KCTD15, ZNF580, ZNF354C, PCBP1, CAMK1D, PLAT, RUNX1T1, CENPV, ARHGEF40, ATP2A2, TTC19,
PA2G4, SCARF2, ANP32A, STMN3, SLFN5, SLC25A6, BHLHE40, EGLN3, RABEP1, SDC1, FAM216A, PFN1, BRSK2, CBX2, PCM1, ID2, ANKRD9, DBN1, ANXA2, FSTL1, RPL5, GEMIN4, COPZ1, DHCR24, RPL26,
ADCY6, MANEAL, RNF187, CDH19, CLIC1, LDHB, NME4, RPS6, TMT1A, RPL36, RPL23A, PLXNC1, MYADM, SLPI, RPL29, GRIA3, ASPNAT, CCAR2, LIMCH1, HIVEP1, KLF10, NXPH4, IRF2BPL, MDK, PPP1R15A,
MAZ, DLC1, INSM1, SGCD, RPL14, COL18A1, EMP3, RPLP1, RANGRF, RPS13, EGFR, RPL37, GABARAPL1, CARS2, RPL34, PTPRF, WARS1, ASS1, UQCR10, FLRT2, PTGFRN, NRARP, MUSK, PBX2, CTSB,
RPL10A, SACK1G, SNX9, S100A9, NBPF15, SYNE3, PSD3, NRN1, RPS2, APOBEC3C, RBBP7, GPR137C, MFHAS1, ZNF747, PPP6R1, B3GAT1, ZBTB4, GPS2, RPS12, NIBAN1, MOV10, NPTX1, SMOC1, TOMM7, RPS27A,
RPL27, AKT1, RPS3A, RPL36AL, GPR161, ABCA3, CCND1, MXRA7, CERS1, RPS29, EIF2S3, NTN1, RPL21, HDGF, NALCN, OTX2, NACA, MRC2, TRAF4, B4GALT2, COLEC12, ZNF395, INTS10, SMARCD2, RANBP1,
SORBS3, SAT2, NELL2, EPHA2, TMED10, KIF26A, PGM1, RNF145, C11orf96, ACADVL, CCDC85C, MAPK12, GNG4, PDLIM2, MTCL2, TVP23C-CDRT4, AMFR, TNFRSF10D, PPY, BMP7, UBA52, R3HCC1, HOXC11, TNNC1, UBE2M,
CRELD2, TAGLN2, MCAM, ALDH1A2, MCPH1, RPS10, MAL2, MRPL13, RPSA, CSPG5, TNKS, LINGO1, RAB34, SRSF9, EIF3D, TRIM9, RPL27A, PDE9A, SULT1A1, RFX5, PPIB, TMEM132E, MPRIP, SLC16A9, RPL35,
PES1, MPST, GALP, RPS27, GFRA1, TSC22D3, RPL19, FGFR2, KRT8, RPL36A, TMEM106C, SCO1, GID4, FDPS, PHF23, LPCAT1, AFF2, RPS16, COLGALT2, RPL8, ADORA2B, SGSM2, SNX22, HNRNPA1, RACK1,
SLC16A14, SCD5, ADAM15, P3H3, TOX3, INSIG1, REEP2, SYNGR1, TMEM107, RPL9, DPYSL2, ID3, ADAMTS8, ARMCX2, SENP3, NOG, HHIP, TNFRSF10B, NEK9, RPS15A, TMSB4X, RPS14, PGK1, ZCCHC12, UBE2QL1,
DHRS4, FKBP11, DNAH17, MOAP1, NXN, SNU13, CNRIP1, ARHGEF2, AS3MT, ELP5, DEAF1, COL13A1, PYGL, RPL11, RPL7A, ENTREP2, WSCD1, ATP5MJ, RCAN2, DDR2, SHC2, SUMF2, RPL23, SALL2, RSL24D1,
EEF1G, TLNRD1, PTPN9, CAMK1, CHMP7, FADS2, FURIN, DYNLT2B, CLU, C12orf57, FOXG1, WNT5B, HMGN2, SOX11, B4GALNT3, XRCC6, FKBP9, ATP5MC2, RNASEK, PGAM4, FKBP10, SLC39A14, ADM, RPL6, RPS25,
ORAI2, ZNF251, RRP7A, NIBAN2, FDFT1, AURKB, PIM2, DBNDD2, TSPO, CERK, RPL41, PHB2, ANGPTL2, HOXA1, UBL4A, ARRB2, VCAN, CERS2, FBXO17, C1QBP, MTFP1, NHLH2, PPP2R2A, PPP1R12C, EPN2,
MYOM2, JAM2, EIF5AL1, CBX6, FKBP4, NT5M, CSNK1E, RPLP0, NUCB2, SLC2A10, HYI, RPL12, RPS3, HOXA10, GALNT17, ZNF362, DNAJC6, PNMA2, TTC28, BASP1, SLC25A11, SERPINE2, RHOC, RPL38, ATXN10,
LAMA5, RAMP2, YBX3, COL5A1, ETF1, GAS6, CDH11, PDXP, UNC119B, LOX, PDIA5, RPS4X, EIF4A1, SPAG7, SFRP1, C1QTNF1, RPL39, THAP4, P4HTM, ALKBH5, FBLIM1, RPL37A, SPON1, RASL10B, REEP4,
RPL15, NAA38, PAFAH1B1, FSTL4, DDTL, NEFL, GATA2, PHF13, SEL1L, SSR4, POLR1A, TUSC3, SAMD1, NR2F1, BNIP3L, RPS5, RPLP2, PRDM8, RPL35A, VGLL4, GSTP1, GPATCH2L, AK4, CALCB, TWIST2,
FOS, CHST3, ARF1, TRAF3, ZNF503, IRX3, COCH, P4HA1, TRIM71, SBF1, TNFRSF10A, EXTL3, RIN3, YWHAE, RPS9, TUBA1B, NFATC4, SACK1H, TSR1, CCDC85B, RAN, SZRD1, ADGRA2, PHACTR1, TLCD3A,
RPL7, LDHA, CKAP4, ARFGEF3, EIF3L, AFF3, TNFRSF9, UNC13A, CUX2, PPM1F, TTLL12, BAZ1A, PTMS, NDRG1, VIM, KRT18, ABR, ARL2, S100A11, RPAIN, PDIA4, PDK3, LONRF1, SORCS1, SH3PXD2A

Study: GSE158834
